Organism: Homo sapiens
Source: CM4AI KOLF21J CRISPRi Gene Perturbation Atlas, Harmonizome

Up-regulated genes (294):
ABCA9, ABCC12, ABHD13, ACRBP, ACVR2B, ADAP2, ADCY1, ADH1B, AGBL4, AKAP14, AMBN, APOL4, ARHGAP40, ASCL2, ASTL, ATP6V1E2, B3GNT9, BACE1, BEST3, BMP3, C15orf62, C1orf53, C22orf31, C2orf68, C3orf80,
C9orf50, CARD9, CAVIN1, CBFA2T3, CCDC30, CD27, CD34, CDCA2, CDKN2A, CELA3A, CENPW, CFI, CHIT1, CHRNB2, CIB4, CIMAP1A, CIMIP7, CKM, CLCA1, CLDN14, CLDN22, CLEC18A, CLEC19A, CLEC2A, CLEC2B,
CNOT2, COPZ2, CPA2, CPA3, CRYAA, CSPG4, CTAGE1, CTSE, DARS2, DLX3, DMRTC1, DOK2, DPM1, DUSP7, DYNAP, EDN2, EDNRA, EFTUD2, ELFN2, EMCN, EMP1, ENDOU, EXOC1L, FAM131A, FAM186A,
FAM3B, FATE1, FBXO39, FBXO47, FER1L5, FFAR4, FGF22, FGF6, FGFBP1, FITM1, FMOD, FNDC1, FPR3, FUT3, FYRD1, GABRR3, GALNT15, GAS2L2, GET1, GFM1, GH1, GHRH, GLIPR1L1, GLP2R, GP1BA,
GPBAR1, GPR26, GPR62, GPR68, GRM6, GSTT4, GUCY1A1, HAMP, HHEX, HIGD2B, HNF4A, HNRNPA2B1, HNRNPD, HNRNPM, HOXD1, HTR3C, HYKK, ICAM2, IDUA, IHH, IL16, IL17B, INHBC, ITGAM, ITLN1,
IVD, KCNAB3, KCNE4, KCNG3, KCNK9, KCNU1, KIF12, KIF5C, KLHL41, KRT13, KRTAP5-2, LCN2, LEP, LOC124903317, LRRC10B, LY96, LYLDT1, MAB21L1, MADD, MAEL, MCC, MDFI, MEP1B, MGP, MMP9,
MORC1, MPP1, MR1, MRLN, MS4A8, MT1M, MTFR1, MTMR10, MTNR1B, MYEOV, MYOCOS, MYPN, NANOGNB, NDP, NEDD4L, NIBAN3, NIPAL2, NMBR, NOS3, NOX1, NOX3, NPPB, NRAS, NTRK2, NUTM2A,
OLFM4, OR2AK2, OR3A1, OR8D4, OR9Q1, P2RX1, PAX4, PCDH12, PCDHA3, PCDHGA12, PDCD10, PEBP1, PER2, PGM5, PKDREJ, PLAAT2, PLVAP, PNKP, POTEI, PRPS1, PRR20G, PRR29, PRR5L, PRSS57, PRTN3,
PSCA, PSMD2, PTK6, PTMA, PTPN7, PTPRF, QDPR, RAB27A, RAB7B, RAI2, RAPSN, RARRES1, RDH13, RETSAT, RNF39, ROBO4, ROPN1L, RSPH10B, RTL8C, RTRAF, SCN3A, SELE, SELENOS, SFT2D3, SGIP1,
SH3TC1, SHOX2, SIGLEC9, SLA, SLC12A3, SLC22A3, SLC25A36, SLC26A1, SLC32A1, SLC35E3, SLCO1C1, SLFN12L, SLX1B, SPATA31G1, SPHKAP, SPMIP11, SPMIP7, SPSB3, SRSF10, SS18L2, SSBP4, SSR4, SSTR2, STAP1, SUPT20H,
SYT15, SYT6, TDO2, THRA, TIFAB, TIMM23B, TLE6, TLR4, TLR6, TMEM156, TMEM191B, TMEM45A, TMIGD2, TMOD4, TMPPE, TMPRSS13, TNFAIP3, TNFRSF13B, TP53TG5, TP63, TPM2, TRAPPC1, TRIM31, TRIM50, TRPC5OS,
TSHZ1, TSPAN16, TSPYL6, TTC13, UBQLNL, UFM1, UGT1A8, VCF2, VPREB3, WDR3, YAF2, YIPF1, ZC2HC1B, ZC4H2, ZNF302, ZNF419, ZNF445, ZNF575, ZNF831

Silenced gene: NFKBIL1
